# Tolcapone_SW 900

Organism: Homo sapiens
Source: Harmonizome dataset Tahoe Therapeutics Tahoe 100M Perturbation Atlas
Set type: drug perturbation
Association: gene-drug perturbation associations by differential expression of gene following drug perturbation
Measurement: gene expression by RNA-seq

Tolcapone perturbation in SW 900 cell line (Tahoe Therapeutics)

Increased expression (100):
TRIO, EXT1, FNDC3B, SMAD3, HIVEP2, HNRNPA2B1, NPM1, MYH9, ZSWIM6, GBE1, HSP90AA1, PRELID2, PTK2, DOCK5, FLNA, HSPA5, ITGA2, SPTBN1, ERRFI1, CRIM1, MAP4K4, PLOD2, KCNMA1, LOXL2, MACF1,
HELZ, APLP2, AGAP1, DST, TBC1D8, YWHAZ, ASPH, INTS6, ACTN4, SHB, EPS8, ERO1A, ATXN1, SMYD3, RUNX1, AHR, FAM13A, CTBP2, GALNT2, ELL2, LHFPL2, GPC6, PDLIM5, RCOR1, ZC3H11A,
HSP90AB1, MGAT5, DCBLD2, NDRG1, RICTOR, NRIP1, RBM39, HIF1A, ASAP1, SVIL, AEBP2, NEDD4L, GPATCH2L, MYOF, OGA, USP12, ANXA5, RNF145, PPFIBP1, HUWE1, UBR5, GPRC5A, CORO1C, NPTN, SEPTIN9,
TPM3, FOSL2, MCTP2, ANKRD11, NAP1L1, TUFT1, PFKP, RASAL2, EGFR, FLNB, COPA, HSPA8, ATF6, NDEL1, ERBIN, PLEC, ZC3H12C, SLC5A3, PUM2, FMNL2, FAT1, RBFOX2, GRB10, APP, HNRNPA1

Decreased expression (100):
- CYP1B1 (cytochrome P450 family 1 subfamily B member 1)
- GAPDH (glyceraldehyde-3-phosphate dehydrogenase)
- PTGS2 (prostaglandin-endoperoxide synthase 2)
- NRG1 (neuregulin 1)
- PTMA (prothymosin alpha)
- FN1 (fibronectin 1)
- FTL (ferritin light chain)
- HLA-B (major histocompatibility complex, class I, B)
- HSP90B1 (heat shock protein 90 beta family member 1)
- TMSB10 (thymosin beta 10)
- MT2A (metallothionein 2A)
- SQSTM1 (sequestosome 1)
- LOC102724023 (glutamine amidotransferase class 1 domain containing 3B)
- ZFP36L1 (ZFP36 like 1 zinc finger CCCH-type)
- TPT1 (tumor protein, translationally-controlled 1)
- S100A6 (S100 calcium binding protein A6)
- SOX4 (SRY-box transcription factor 4)
- IFI27 (interferon alpha inducible protein 27)
- RAI14 (retinoic acid induced 14)
- ACTG1 (actin gamma 1)
- HMGA2 (high mobility group AT-hook 2)
- EGR1 (early growth response 1)
- TMEM156 (transmembrane protein 156)
- SYT1 (synaptotagmin 1)
- B2M (beta-2-microglobulin)
- FTH1 (ferritin heavy chain 1)
- TMSB4X (thymosin beta 4 X-linked)
- ITGA1 (integrin subunit alpha 1)
- RPL35A (ribosomal protein L35a)
- KLHL5 (kelch like family member 5)
- ZC3HAV1 (zinc finger CCCH-type containing, antiviral 1)
- SCD (stearoyl-CoA desaturase)
- ZMYND8 (zinc finger MYND-type containing 8)
- GCC2 (GRIP and coiled-coil domain containing 2)
- OSMR (oncostatin M receptor)
- IGFBP3 (insulin like growth factor binding protein 3)
- ETV1 (ETS variant transcription factor 1)
- IER3 (immediate early response 3)
- RPS6 (ribosomal protein S6)
- RPL31 (ribosomal protein L31)
- ENO2 (enolase 2)
- SERPINE2 (serpin family E member 2)
- TMEM165 (transmembrane protein 165)
- UBXN4 (UBX domain protein 4)
- MX2 (MX dynamin like GTPase 2)
- TFPI2 (tissue factor pathway inhibitor 2)
- HLA-A (major histocompatibility complex, class I, A)
- NAMPT (nicotinamide phosphoribosyltransferase)
- AOPEP (aminopeptidase O (putative))
- IRF2BP2 (interferon regulatory factor 2 binding protein 2)
- KCNQ5 (potassium voltage-gated channel subfamily Q member 5)
- ARPC2 (actin related protein 2/3 complex subunit 2)
- EIF1 (eukaryotic translation initiation factor 1)
- IFI6 (interferon alpha inducible protein 6)
- P4HA1 (prolyl 4-hydroxylase subunit alpha 1)
- RPL37A (ribosomal protein L37a)
- WSB1 (WD repeat and SOCS box containing 1)
- DNAH5 (dynein axonemal heavy chain 5)
- S100A10 (S100 calcium binding protein A10)
- RPL38 (ribosomal protein L38)
- TM4SF1 (transmembrane 4 L six family member 1)
- JUN (Jun proto-oncogene, AP-1 transcription factor subunit)
- RPL37 (ribosomal protein L37)
- KPNB1 (karyopherin subunit beta 1)
- KRT81 (keratin 81)
- ANKHD1 (ankyrin repeat and KH domain containing 1)
- IL6 (interleukin 6)
- LMNA (lamin A/C)
- IFITM1 (interferon induced transmembrane protein 1)
- RBM25 (RNA binding motif protein 25)
- CP (ceruloplasmin)
- IFI16 (interferon gamma inducible protein 16)
- SRSF11 (serine and arginine rich splicing factor 11)
- SOS1 (SOS Ras/Rac guanine nucleotide exchange factor 1)
- CALU (calumenin)
- POTEF (POTE ankyrin domain family member F)
- RPL34 (ribosomal protein L34)
- TMED9 (transmembrane p24 trafficking protein 9)
- VDAC1 (voltage dependent anion channel 1)
- CHCHD2 (coiled-coil-helix-coiled-coil-helix domain containing 2)
- RPS29 (ribosomal protein S29)
- RPLP2 (ribosomal protein lateral stalk subunit P2)
- TPR (translocated promoter region, nuclear basket protein)
- PIM3 (Pim-3 proto-oncogene, serine/threonine kinase)
- TSC22D1 (TSC22 domain family member 1)
- ADAM8 (ADAM metallopeptidase domain 8)
- OASL (2'-5'-oligoadenylate synthetase like)
- DUSP6 (dual specificity phosphatase 6)
- FRMD4A (FERM domain containing 4A)
- DDX18 (DEAD-box helicase 18)
- GLIS3 (GLIS family zinc finger 3)
- ETV6 (ETS variant transcription factor 6)
- SERPINE1 (serpin family E member 1)
- P4HB (prolyl 4-hydroxylase subunit beta)
- SERF2 (small EDRK-rich factor 2)
- RPS8 (ribosomal protein S8)
- SFRP1 (secreted frizzled related protein 1)
- GNPDA1 (glucosamine-6-phosphate deaminase 1)
- SLC25A37 (solute carrier family 25 member 37)
- RPLP1 (ribosomal protein lateral stalk subunit P1)
